CPC001 HA1E 24H-resveratrol-10.0
Homo sapiens, Enrichr library LINCS L1000 Chem Pert

Set type: genes differentially expressed after treatment with a drug or compound
Resource: https://clue.io/

Up-regulated or higher (81):
ACOX1 ACSF2 ADRA1A AGA AGFG2 AGL ALDH1L1 AMPD1 AMPD2 ANKRD10 APOE APOOL ARHGAP25 ARIH1 ASB6 ASF1B ATN1 ATP8B2 ATXN2L AVIL B4GALNT1 BAX BCLAF1 BMP1 C6orf62
CAPZA2 CD4 CD58 CDC14B CDK13 CDS2 CEP164 CFH CGGBP1 CHI3L1 CLASP2 CMC2 CRB1 CRY2 CRYZ CTRB2 CYP1A2 CYP39A1 DDR2 DLAT DNASE1L2 DPT DUSP7 DYRK2 EIF2D
EIF3A ELP4 ENPP1 FGFR2 FRS2 GART GGT1 GGTLC1 GHR GOLGA3 GTPBP8 HADHA IFT81 IL16 KCND3 KEAP1 P2RY2 PGM1 PKP3 POLB PRKCQ PTMA PTPRF QPCTL RAB31
SYNE2 TMEM50A UBR5 ZNF813 ZNF814 ZNF816

Down-regulated or lower (88):
IFI44L, GDI2, XBP1, MAPKAPK2, DHRS2, CTBS, RECK, CTTN, CBFA2T2, IFRD1, CARMIL1, NTRK2, AKIRIN2-AS1, FAM149B1, NPY4R, BLZF1, COL8A1, PROM1, POU3F2, TAFAZZIN, AKAP13, THAP11, ODR4, ASMTL-AS1, AP3D1,
IPO7, CNOT8, SPDL1, EPS8L2, AKR1A1, ATP6V1D, FRZB, TMEM156, DCAF8, AICDA, ID3, ID4, GNG11, RGS2, GABPB1, PTBP2, MAP1LC3B, DDR1, FTSJ1, BCL2A1, FAM162A, TPT1, GGCX, HHEX, IL27RA,
RFC5, ACSL5, ANXA11, PSMC6, PPWD1, CUL9, ARHGAP19, AKR1C1, NUP62, MYOZ2, NQO2, CDC42EP2, STAMBP, SMNDC1, DYRK1B, NRXN2, CACNG5, BCR, ARHGAP22, TSKU, JADE2, ADK, CCDC91, ITPKC, EIF3M,
KLF9, APC2, CHRNG, RBPMS, GRM2, KIAA0509, CNOT3, NUS1P3, BHMT, DOCK6, ATP2C1, ABAT, REX1BD
